Organism: Homo sapiens
Source: Harmonizome dataset Carcinogenome Chemical Perturbation Carcinogenicity Signatures
Set type: small molecule perturbation
Association: gene-small molecule perturbation associations by differential expression of gene following small molecule perturbation
Measurement: gene expression by L1000 assay

Increased expression (20):
- GPER1 (G protein-coupled estrogen receptor 1)
- TXNL4B (thioredoxin like 4B)
- ALDOC (aldolase, fructose-bisphosphate C)
- TIAM1 (TIAM Rac1 associated GEF 1)
- SSBP2 (single stranded DNA binding protein 2)
- DDX42 (DEAD-box helicase 42)
- PRR15L (proline rich 15 like)
- PTK2 (protein tyrosine kinase 2)
- PPARG (peroxisome proliferator activated receptor gamma)
- ANO10 (anoctamin 10)
- NOSIP (nitric oxide synthase interacting protein)
- CCNF (cyclin F)
- FTO (FTO alpha-ketoglutarate dependent dioxygenase)
- RRS1 (regulator of ribosome synthesis 1)
- GATA2 (GATA binding protein 2)
- GPATCH8 (G-patch domain containing 8)
- PPP2R5E (protein phosphatase 2 regulatory subunit B'epsilon)
- FCER1A (Fc epsilon receptor Ia)
- SATB1 (SATB homeobox 1)
- MSH3 (mutS homolog 3)

Decreased expression (33):
- IARS2 (isoleucyl-tRNA synthetase 2, mitochondrial)
- CASP7 (caspase 7)
- MAPK13 (mitogen-activated protein kinase 13)
- TUBB6 (tubulin beta 6 class V)
- CCNB2 (cyclin B2)
- DSG2 (desmoglein 2)
- EGF (epidermal growth factor)
- PKIG (cAMP-dependent protein kinase inhibitor gamma)
- VAT1 (vesicle amine transport 1)
- PCNA (proliferating cell nuclear antigen)
- GNAS (GNAS complex locus)
- ADI1 (acireductone dioxygenase 1)
- MRPS2 (mitochondrial ribosomal protein S2)
- TARBP1 (tRNA guanosine 2 -O-methyltransferase TARBP1)
- OXA1L (OXA1L mitochondrial inner membrane insertase)
- DHRS7 (dehydrogenase/reductase 7)
- PECR (peroxisomal trans-2-enoyl-CoA reductase)
- NUP85 (nucleoporin 85)
- ALDH7A1 (aldehyde dehydrogenase 7 family member A1)
- TOR1A (torsin family 1 member A)
- HMGCS1 (3-hydroxy-3-methylglutaryl-CoA synthase 1)
- ABCF3 (ATP binding cassette subfamily F member 3)
- NR0B2 (nuclear receptor subfamily 0 group B member 2)
- FIS1 (fission, mitochondrial 1)
- ZW10 (zw10 kinetochore protein)
- SYNGR4 (synaptogyrin 4)
- TBC1D13 (TBC1 domain family member 13)
- INO80D (INO80 complex subunit D)
- DUSP13A (dual specificity phosphatase 13A)
- RGS2 (regulator of G protein signaling 2)
- USP6NL (USP6 N-terminal like)
- KRT37 (keratin 37)
- ZMIZ1 (zinc finger MIZ-type containing 1)

Gene set: CRCGN013_HEPG2_24H:M06
isopropanol 1.32 um perturbation at 24 h in HEPG2 (Carcinogenome)
